Gene list: Clobetasol propionate_BT-474
Species: Homo sapiens
Database: Harmonizome dataset Tahoe Therapeutics Tahoe 100M Perturbation Atlas
Description: Clobetasol propionate perturbation in BT-474 cell line (Tahoe Therapeutics)
Set type: drug perturbation
Association: gene-drug perturbation associations by differential expression of gene following drug perturbation
Measurement: gene expression by RNA-seq

Increased expression (100):
- CEP250 (centrosomal protein 250)
- RPL23 (ribosomal protein L23)
- INTS6 (integrator complex subunit 6)
- LUC7L3 (LUC7 like 3 pre-mRNA splicing factor)
- NEDD4L (NEDD4 like E3 ubiquitin protein ligase)
- HNRNPA2B1 (heterogeneous nuclear ribonucleoprotein A2/B1)
- HNRNPC (heterogeneous nuclear ribonucleoprotein C)
- MCL1 (MCL1 apoptosis regulator, BCL2 family member)
- ARIH1 (ariadne RBR E3 ubiquitin protein ligase 1)
- RPL19 (ribosomal protein L19)
- HNRNPU (heterogeneous nuclear ribonucleoprotein U)
- ATAD2 (ATPase family AAA domain containing 2)
- ITCH (itchy E3 ubiquitin protein ligase)
- PTK2 (protein tyrosine kinase 2)
- KRT86 (keratin 86)
- NEBL (nebulette)
- AGAP1 (ArfGAP with GTPase domain, ankyrin repeat and PH domain 1)
- CATSPERB (catsper channel auxiliary subunit beta)
- SRCIN1 (SRC kinase signaling inhibitor 1)
- PPP6R3 (protein phosphatase 6 regulatory subunit 3)
- IMMP2L (inner mitochondrial membrane peptidase subunit 2)
- EHMT1 (euchromatic histone lysine methyltransferase 1)
- TBC1D8 (TBC1 domain family member 8)
- GRB10 (growth factor receptor bound protein 10)
- VCL (vinculin)
- PNN (pinin, desmosome associated protein)
- CSNK1A1 (casein kinase 1 alpha 1)
- MMP24OS (MMP24 opposite strand)
- PCBP2 (poly(rC) binding protein 2)
- GBE1 (1,4-alpha-glucan branching enzyme 1)
- S100P (S100 calcium binding protein P)
- DNAJC5 (DnaJ heat shock protein family (Hsp40) member C5)
- DSPP (dentin sialophosphoprotein)
- SMC4 (structural maintenance of chromosomes 4)
- DTNA (dystrobrevin alpha)
- MT2A (metallothionein 2A)
- LIMCH1 (LIM and calponin homology domains 1)
- VEGFA (vascular endothelial growth factor A)
- ZSWIM6 (zinc finger SWIM-type containing 6)
- NCAPG2 (non-SMC condensin II complex subunit G2)
- PTPRN2 (protein tyrosine phosphatase receptor type N2)
- PRRC2C (proline rich coiled-coil 2C)
- RPS6KB1 (ribosomal protein S6 kinase B1)
- SHROOM3 (shroom family member 3)
- RUNX1 (RUNX family transcription factor 1)
- ANKRD11 (ankyrin repeat domain 11)
- EXOC4 (exocyst complex component 4)
- RAD51B (RAD51 paralog B)
- SETD5 (SET domain containing 5)
- STXBP4 (syntaxin binding protein 4)
- PLSCR2 (phospholipid scramblase 2)
- MYH9 (myosin heavy chain 9)
- ZMYND8 (zinc finger MYND-type containing 8)
- ESYT2 (extended synaptotagmin 2)
- RPS3 (ribosomal protein S3)
- FLNB (filamin B)
- AHNAK (AHNAK nucleoprotein)
- TPD52 (tumor protein D52)
- RERE (arginine-glutamic acid dipeptide repeats)
- MYL6 (myosin light chain 6)
- CCNY (cyclin Y)
- HERC4 (HECT and RLD domain containing E3 ubiquitin protein ligase 4)
- PDLIM5 (PDZ and LIM domain 5)
- MED13 (mediator complex subunit 13)
- ANKRD17 (ankyrin repeat domain 17)
- RCOR1 (REST corepressor 1)
- ZNF207 (zinc finger protein 207)
- GMDS (GDP-mannose 4,6-dehydratase)
- DIAPH1 (diaphanous related formin 1)
- CTNNA1 (catenin alpha 1)
- ADIPOR2 (adiponectin receptor 2)
- POLA1 (DNA polymerase alpha 1, catalytic subunit)
- RPL37A (ribosomal protein L37a)
- TMTC2 (transmembrane O-mannosyltransferase targeting cadherins 2)
- TAF15 (TATA-box binding protein associated factor 15)
- RABGEF1 (RAB guanine nucleotide exchange factor 1)
- AKAP13 (A-kinase anchoring protein 13)
- KPNA4 (karyopherin subunit alpha 4)
- RFC3 (replication factor C subunit 3)
- DENND1A (DENN domain containing 1A)
- ZC3HAV1 (zinc finger CCCH-type containing, antiviral 1)
- APLP2 (amyloid beta precursor like protein 2)
- ATP1A4 (ATPase Na+/K+ transporting subunit alpha 4)
- HELZ (helicase with zinc finger)
- KMT2C (lysine methyltransferase 2C)
- ZNF292 (zinc finger protein 292)
- AHCTF1 (AT-hook containing transcription factor 1)
- FAM168A (family with sequence similarity 168 member A)
- EFNA5 (ephrin A5)
- IGF1R (insulin like growth factor 1 receptor)
- RPL7 (ribosomal protein L7)
- ANLN (anillin, actin binding protein)
- COPA (coat protein complex I subunit alpha)
- AEBP2 (AE binding protein 2)
- KDM2A (lysine demethylase 2A)
- SKA2 (spindle and kinetochore associated complex subunit 2)
- TRA2B (transformer 2 beta homolog)
- LRRFIP1 (LRR binding FLII interacting protein 1)
- FAF1 (Fas associated factor 1)
- SEC31A (SEC31 homolog A, COPII component)

Decreased expression (100):
- ERBB2 (erb-b2 receptor tyrosine kinase 2)
- ANKRD36C (ankyrin repeat domain 36C)
- CEMIP (cell migration inducing hyaluronidase 1)
- HSPA5 (heat shock protein family A (Hsp70) member 5)
- FTH1 (ferritin heavy chain 1)
- ATP1B1 (ATPase Na+/K+ transporting subunit beta 1)
- SLC38A1 (solute carrier family 38 member 1)
- RPS6KA3 (ribosomal protein S6 kinase A3)
- RNF19A (ring finger protein 19A, RBR E3 ubiquitin protein ligase)
- NCOA7 (nuclear receptor coactivator 7)
- RARRES1 (retinoic acid receptor responder 1)
- ITGA2 (integrin subunit alpha 2)
- YPEL2 (yippee like 2)
- OSMR (oncostatin M receptor)
- ABCC3 (ATP binding cassette subfamily C member 3)
- SERPINB4 (serpin family B member 4)
- CDH15 (cadherin 15)
- EXT1 (exostosin glycosyltransferase 1)
- ITGA3 (integrin subunit alpha 3)
- ASPH (aspartate beta-hydroxylase)
- LASP1 (LIM and SH3 protein 1)
- IGFBP5 (insulin like growth factor binding protein 5)
- HMGCS1 (3-hydroxy-3-methylglutaryl-CoA synthase 1)
- TPT1 (tumor protein, translationally-controlled 1)
- PHLDB2 (pleckstrin homology like domain family B member 2)
- SEMA3C (semaphorin 3C)
- PTMA (prothymosin alpha)
- TMSB4X (thymosin beta 4 X-linked)
- NT5C2 (5'-nucleotidase, cytosolic II)
- SERPINB3 (serpin family B member 3)
- YWHAZ (tyrosine 3-monooxygenase/tryptophan 5-monooxygenase activation protein zeta)
- GPRC5A (G protein-coupled receptor class C group 5 member A)
- TMEM45B (transmembrane protein 45B)
- ARL6IP1 (ARL6 interacting reticulophagy regulator 1)
- NTN4 (netrin 4)
- MDM2 (MDM2 proto-oncogene)
- NRIP1 (nuclear receptor interacting protein 1)
- TC2N (tandem C2 domains, nuclear)
- GRB7 (growth factor receptor bound protein 7)
- SDC4 (syndecan 4)
- ERO1A (endoplasmic reticulum oxidoreductase 1 alpha)
- BZW1 (basic leucine zipper and W2 domains 1)
- HSP90AA1 (heat shock protein 90 alpha family class A member 1)
- S100A8 (S100 calcium binding protein A8)
- UGCG (UDP-glucose ceramide glucosyltransferase)
- SMAD3 (SMAD family member 3)
- YWHAB (tyrosine 3-monooxygenase/tryptophan 5-monooxygenase activation protein beta)
- CCNI (cyclin I)
- SYTL2 (synaptotagmin like 2)
- ZNF217 (zinc finger protein 217)
- AREG (amphiregulin)
- THSD4 (thrombospondin type 1 domain containing 4)
- STAT1 (signal transducer and activator of transcription 1)
- INPP4B (inositol polyphosphate-4-phosphatase type II B)
- ST3GAL1 (ST3 beta-galactoside alpha-2,3-sialyltransferase 1)
- HIF1A (hypoxia inducible factor 1 subunit alpha)
- MLLT6 (MLLT6, PHD finger containing)
- ARID5B (AT-rich interaction domain 5B)
- RAB22A (RAB22A, member RAS oncogene family)
- S100A9 (S100 calcium binding protein A9)
- ACTG1 (actin gamma 1)
- DUSP4 (dual specificity phosphatase 4)
- ELF3 (E74 like ETS transcription factor 3)
- RAB27B (RAB27B, member RAS oncogene family)
- HLA-B (major histocompatibility complex, class I, B)
- KIAA1217 (KIAA1217)
- GDPD1 (glycerophosphodiester phosphodiesterase domain containing 1)
- RHPN2 (rhophilin Rho GTPase binding protein 2)
- TMEM165 (transmembrane protein 165)
- B2M (beta-2-microglobulin)
- NAMPT (nicotinamide phosphoribosyltransferase)
- LOC112694756 (uncharaterized LOC112694756)
- CD55 (CD55 molecule (Cromer blood group))
- GPCPD1 (glycerophosphocholine phosphodiesterase 1)
- TMC5 (transmembrane channel like 5)
- INSR (insulin receptor)
- DDX5 (DEAD-box helicase 5)
- HLA-C (major histocompatibility complex, class I, C)
- MARCKS (myristoylated alanine rich protein kinase C substrate)
- CFB (complement factor B)
- SOD2 (superoxide dismutase 2)
- PARP14 (poly(ADP-ribose) polymerase family member 14)
- IER3 (immediate early response 3)
- CAB39 (calcium binding protein 39)
- PLCB1 (phospholipase C beta 1)
- GATA3 (GATA binding protein 3)
- NFKBIZ (NFKB inhibitor zeta)
- DUSP16 (dual specificity phosphatase 16)
- KLF6 (KLF transcription factor 6)
- TMEM123 (transmembrane protein 123)
- B4GALT5 (beta-1,4-galactosyltransferase 5)
- TSC22D2 (TSC22 domain family member 2)
- MYL12A (myosin light chain 12A)
- SLC7A2 (solute carrier family 7 member 2)
- RESF1 (retroelement silencing factor 1)
- TNIK (TRAF2 and NCK interacting kinase)
- CD164 (CD164 molecule)
- SERPINA3 (serpin family A member 3)
- USP53 (ubiquitin specific peptidase 53)
- ICAM1 (intercellular adhesion molecule 1)
